Screen: Cell-essential genes in SNU-16
Species: Homo sapiens
Database: BioGRID ORCS
Description: Genes with a Scaled Bayesian Factor (BF) greater than 0 were identified as fitness genes (hits) for this cell line in this CRISPR screen. The modified BAGEL analysis computed gene-level BFs by the sgRNAs by averaging them instead of summing them. A 5% FDR threshold was used.
Cells: SNU-16 (Gastric Cancer Cell Line)
Setup: Timecourse, 14 Days
Phenotype: cell proliferation
Library: Human CRISPR Library v.1.1 (CRISPRn, knockout, Cas9)
Format: Pool, negative selection
Genes scored: 17995
Analysis: BAGEL
Hit criterion: Score.1 (Bayes Factor) > 0.0
Study: Behan FM (2019), PMID 30971826

Hits (1515):
HSPD1, PRAMEF6, RPL21, RACK1, PSMC3, PRMT1, LCE1E, IPO13, RPS21, SRSF3, GTF2A2, GINS2, RPS19, MCL1, RPS15A, RPL19, RBMX, CSE1L, NCAPD2, PFDN6, UPF2, NPLOC4, RPS7, DTL, CARS1,
RACGAP1, SNRPD1, RPL27A, HNRNPL, RUVBL2, TIMM13, CDC7, MIS12, ORC6, HNRNPK, POLR2A, MAGOH, SS18L2, CCND1, DHX9, TICRR, RPS3, HAUS3, PCNA, SMC4, GMPS, TUBGCP4, SBDS, MAT2A, PRELID3B,
YRDC, YBX1, UBL5, UBE2I, UBA52, TUBB, TOP2A, THOC2, SRP54, SPC25, SPC24, SNRPG, SNRPF, SNRPE, SNRPD3, SNRPA1, SF3B5, SF3B3, SEC61A1, SCD, RPS4X, RPS29, RPS28, RPS23, RPS20,
RPS18, RPS15, RPS14, RPS12, RPL5, RPL37A, RPL34, RPL32, RPL31, RPL23, RPL18A, RPL17, RPL15, RPL13, RPA3, RGPD6, RBM14, RAN, PUF60, PSMB6, PSMB4, PSMB3, PSMA6, PRPF38A, PRELID1,
POLR2B, PLK1, PHF5A, PHB2, PHB1, NPIPA5, SNU13, NAA50, MYC, MAD2L1, LRR1, KIF23, KIF11, IARS1, HSPE1, HSPA9, H2BC15, H2BC7, GTPBP4, GAPDH, FKBP1A, FAM86B1, ESPL1, EIF3F, EIF2B2,
EEF1A1, DNM2, DARS1, CPSF3, CKAP5, CHAF1B, CDK1, CDC27, BIRC5, BCL2L2-PABPN1, BANF1, AURKB, ATP6V1A, ATP6V0C, ARPC4, ACTL6A, USP39, ALYREF, SLC4A7, RHEB, ACTR10, RPA1, HMGCS1, PRPF19, PMF1,
SF1, PSMA3, EIF4A3, DMAP1, PMPCB, EIF1AX, PLGLB2, MCM7, RPL7, NCAPG, RPL26, ERH, LSM5, NCBP2, POLD1, FLII, PAFAH1B1, FAU, DDX56, LAS1L, PHAX, TOP3A, RPL11, PELO, NARS1,
POLR3B, YARS1, FDPS, CCT3, IPO11, PFN1, RBBP4, YJU2, GTF2E1, MED11, THOC3, POLR2C, TUBG1, COPB1, XAB2, SMU1, WDR33, NEDD1, SKIC8, RANGAP1, GPN2, RPL3, EEF2, PPWD1, SF3A3,
DHDDS, DTYMK, EXTL3, PRPF4, SF3B6, TCP1, RPL8, CDC5L, PLK4, SPOUT1, SRSF2, ARIH1, HDAC3, NSA2, METTL16, ECD, VPS25, COPB2, POLR2K, DHFR, DBR1, UBTF, VMP1, CLP1, KIF18A,
NAPG, GINS1, NOP16, H2BC3, TSLIG1, RBX1, WBP11, CLTC, NUP93, ACTR2, ANAPC10, POLR2F, SEH1L, COPS5, ABCE1, INTS9, LONP1, NAMPT, EXT1, POLR1F, EIF3D, VPS28, PPP4C, RTF2, GAK,
RCC1, RPS8, QARS1, GUK1, RPL10A, CTDP1, TSR2, ATP6V0D1, TRNT1, RPSA, LSM2, MFAP1, COPS8, CCT6A, LUC7L3, PKMYT1, RPL30, PSMA2, SARS1, RPS5, RPL36, MED6, CENPK, MED4, MCM3AP,
ELOB, UBE2M, DYNLRB1, EFTUD2, DCTN4, EIF3A, WEE1, SRP19, PRPF31, NUP88, TTC27, RSL1D1, SCAP, NEDD8, SKP1, DAD1, NSL1, EIF5A, AP2S1, GSPT1, RPAP1, CDC16, LARS1, INTS11, PPP1R7,
PSMC4, VCP, TTC1, PNPT1, TRAPPC3, ANAPC1, PCYT1A, B4GALT7, SAP30BP, PSMA1, EIF4E, PSMB5, GTF2B, RPS11, SF3B2, HNRNPH1, IREB2, NIFK, LSM7, PSMD6, ENY2, EXOSC6, NIP7, RRM1, DYNC1I2,
ALG1L1P, PTPN11, PCBP1, RPL6, DHX15, PSMD2, TAFAZZIN, CHAF1A, FDFT1, KANSL2, TMED10, GNE, ACTR3, RPL36A, PSMC2, MCM2, EIF3B, MED20, COPS2, PMF1-BGLAP, CCNK, PCID2, CENPA, CFAP298, FGFR2,
TSG101, SNRNP200, CDC23, SF3B1, XRCC6, ARFRP1, TPX2, TXNL4B, SNAP23, FARSB, SRSF7, WDR77, SACM1L, DDX39B, SSU72, COG3, RAB10, POLR1B, MAK16, POLR3H, DUT, VCX2, SRSF1, U2SURP, VPS18,
CRNKL1, HINFP, SEC13, PFDN1, SLU7, PTPN23, ADSL, H2AC14, CHMP2A, NSF, NUDT21, PGD, CDC42, RPL23A, TONSL, INTS7, DHX36, ACTR6, ARL2, WDR82, ZBTB35, KRTAP5-10, LSM4, BUD31, PRPF8,
OPA1, KAT8, EIF1, PSMA7, MFN2, AQR, POLR2H, NUP85, ANAPC2, TRAPPC1, GFPT1, MARCHF5, RPL12, PFDN2, PSMA5, RPLP2, GTF2E2, ERCC3, SUPT16H, INTS2, RFC5, CNOT3, PAK1, KCMF1, POLR2G,
KPNB1, SF3B4, TBC1D3F, HJURP, COPA, RHOC, MTBP, SNW1, PSMC6, PDPK1, HEATR1, H2BC9, TXNL4A, SPDL1, DHX37, ATP6V1B2, PSMD11, GRPEL1, TFRC, POLR2D, CINP, FARSA, CWC22, RFC4, RPL18,
SNRNP27, COPS6, CDK9, KIN, SNRNP25, SUMO2, FABP5, U2AF1, EXOSC9, DDX41, IGBP1, RNF20, THOC5, ARMC7, CHMP6, CDC45, DDX54, VARS1, MIB1, PREB, ZRSR2, DDX20, EXOSC3, CTR9, NRF1,
IMP3, DDB1, PAM16, CDT1, KRR1, PSMD3, POLR3A, PSMD14, ST3GAL4, CDC123, PWP2, NUP133, TUT1, RPS9, FBXW11, DONSON, EIF2S3, USP17L5, TIMM23, SNF8, EFR3A, NRBP1, EIF2B3, TRIAP1, UFD1,
PDCD7, CMPK1, ECT2, PGAM1, PRC1, SAE1, NAPA, EIF2B4, SNRPD2, RBM22, PSMB1, PPP1CB, EIF3I, CAB39, NUTF2, TRAPPC8, CENPW, RPL7A, NUDT4, CENPM, TAF1B, PRIM1, SRPK1, PPP1R12A, AAMP,
NAT10, NUS1, MED22, ATP6V1C1, H3C13, TRMT112, SUPT6H, DHPS, SDE2, RPA2, AHCYL1, SRSF11, CENPE, CCT8, GMPPB, NCBP1, CENPN, SYS1, ZNHIT2, RBM17, EXOC5, NVL, SF3A1, STX4, SEC61G,
POM121C, URI1, UBAP1, MARS1, RARS1, LRATD2, ZPR1, KANSL3, DDX10, TOMM22, RABGGTB, RRM2, CCT7, RUVBL1, BCL2L1, ATP6V1E1, UTP20, YKT6, TUBGCP2, POLR2L, MED31, SLC5A3, LSM3, NMT1, POP5,
AP1G1, RNF113A, WDR43, SF3A2, CPSF2, GGPS1, MED30, GPS1, RPS13, EXT2, DHX8, RARS2, CCNH, TARS1, RAD51, 729574, TUBA1B, PSMG4, CDK11A, NOL10, BRF2, CHEK1, EXOSC7, NRDE2, RPS24,
RPL4, ATOH1, KAT2A, RRP12, ATP6V1D, PSMD12, ATP6V1H, MCM5, RNMT, MSMO1, COPG1, HAUS1, SLC20A1, AARS1, RPL35, BUB3, LSS, SON, TSR1, POLE2, H2BC4, CCT2, ATP5F1A, RPL14, SART3,
TOP1, ELOC, NUP160, EIF4A1, GINS4, RIOK2, WARS1, CCNA2, RPLP0, MDN1, RIOK1, RPS27A, FIP1L1, CCT4, MAX, DDX47, EXOSC4, RPS16, ATP6V1G1, INTS8, ALG2, NOP56, THOC7, NKAP, GET3,
CDC73, HNF1A, SOD1, PRAMEF5, CDC37, DDOST, FCF1, POLA2, ETNK1, ATP6AP2, MCM6, ALDOA, TAF7, RRN3, CTNNBL1, ILF3, GOLGA6A, RFC2, SNRPB, HARS1, TRAPPC2, CSTF3, ELL, ANAPC4, RPF2,
RFC3, VPS37A, KIF14, IGF1R, H2BC13, RPP38, TFIP11, RSL24D1, ACIN1, PPIL2, PPIL1, SBNO1, RRP1, SAP18, CHCHD4, INTS4, GBF1, HAUS7, NUDC, RPS2, CACTIN, RPL13A, GARS1, HUWE1, CMAS,
DCTN5, DIMT1, AFG3L2, SLC2A1, SDAD1, ARCN1, HAUS5, CNOT4, TRIM49D1, BCAS2, TXN, CTDNEP1, EIF3M, PLRG1, SAMD4B, RCL1, MRPS14, TBCD, SYF2, MED28, TAF10, CLNS1A, SMC1A, SYMPK, METTL14,
BMS1, BUD23, MZT1, MVD, GNL3, KARS1, TAF6, EFL1, MRPL34, MTREX, KIF20A, SMG1, WDR18, CDC6, EIF6, UGDH, RNPC3, POLR2E, PSMB7, TRAPPC11, NMD3, CUL3, TUBA1C, UBA1, KRTAP4-2,
MEPCE, UFC1, TANGO6, CTCF, EIF4G2, ESS2, RPL35A, COG1, WDR36, UBE2N, ANKLE2, H2AC16, CLTA, PSMG3, POLD3, TIMM44, SNRNP35, NOL6, ISCU, FPGS, GEMIN4, ARPC2, ERCC2, COPZ1, CRCP,
BYSL, RPS6, DHFR2, AMY1B, ATP6AP1, WDR75, UBE2L3, SMC2, KRTAP5-6, GABPA, CDC20, MCRS1, TTI1, MED27, CPSF1, WDR46, POLD2, DDX6, TRRAP, U2AF2, HES1, EXOSC2, TOPBP1, LCE1A, TM9SF3,
DKC1, KRTAP9-4, SNRNP40, POU5F1B, GFER, RPL22, GTF2F2, RPLP1, DDX59, TRAPPC13, NUF2, UBB, RRS1, USPL1, TBL3, DDX51, DAP3, MED14, RTEL1, NOL12, ISY1, THOC1, TADA2B, AP2M1, SRBD1,
PMPCA, PICALM, POLR1C, TUBGCP6, NAA15, DDX18, GPN1, CDK7, TUBGCP3, ZCCHC9, PSMD13, CAPZB, RPL27, DYNC1H1, YARS2, PSMB2, CIAO3, EIF3C, PFAS, HCFC1, RAE1, BCCIP, H3C14, HAUS4, SMC3,
VDAC1, STX18, WDR12, MCM4, TCOF1, VPS16, ETF1, PPAN, RRP9, POTEI, RPL7L1, RPAIN, TAF1C, MCM3, SNAPC1, LIN52, RBM8A, SMNDC1, DENND4C, ACLY, BAP1, H2AC15, KRTAP4-11, NAA10, NLE1,
EIF2S1, SMARCA5, UXT, SNRNP70, MYBBP1A, MAPK6, DNAJA3, PSMA4, SPCS2, SNAPC2, CDAN1, HNRNPU, SSX4, POLR3K, AIFM1, EXOC8, MBTPS1, GTF2H2C, IDI1, CHD4, ALG11, WDR70, PELP1, GEMIN5, DHX16,
LSM10, SGO1, TRAPPC5, INTS3, DNAJC17, LSM6, BOP1, SPCS3, DNM1L, PPP1R2, FNTA, CNOT7, GTF2H2, PISD, HYPK, YAP1, NOL9, CRLS1, RBBP5, MTOR, WDR5, POLR2I, EPRS1, GEMIN7, CCT5,
POMP, E4F1, PTTG1, NHP2, TPR, PRMT5, PSMD4, COPS4, TAF2, SDHC, TELO2, CDC26, RNPS1, HMGCR, RPP14, FURIN, RMI1, ATP6V1F, ZBTB17, ATP2A2, RRP15, XRCC5, AHCTF1, PPP1R15B, RNGTT,
SRP68, DCTN3, RBMX2, INCENP, CDIPT, SSX2, PTMA, TARDBP, OGDH, NAA38, GNL2, CSNK1A1, SCAF1, SOX2, PWP1, RPL28, TNPO3, SLC35A1, EXOC1, PRPF6, SLC25A3, OSBP, TTC7A, HNRNPM, MASTL,
TPT1, PDRG1, H2AC17, PPIA, GPKOW, EIF2B5, INTS12, LTV1, FBXO5, UBA2, WDR7, YJU2B, VIRMA, TAF1A, ANLN, IRS2, SUGP1, MRPL10, DDX5, EIF3CL, MRPL55, PRPF18, FAM32A, SNAPC3, KANSL1,
ATP5F1D, CENPC, ELAC2, TMEM167A, RABIF, YY1, PRPF40A, DCP2, TIMELESS, POTEJ, MED21, POP1, MED7, H2BC11, BNIP1, SNAPC4, EIF3E, PDCD11, CNOT9, H2AJ, RNASEK, H2BC6, LCE1F, EXOSC8, TTI2,
PPIL4, BRIX1, RAB7A, MED17, RBBP6, EXOC2, NDC80, AFG2B, MRPL41, CHERP, C10orf88, EXOC3, TAMM41, YIPF5, LSG1, TEX10, SAMM50, RINT1, RAD1, NDOR1, ZNF431, BRF1, H2AC6, PIK3CA, POLR1E,
GNB1L, UXS1, VTI1B, KNL1, HGS, JTB, POP7, SCFD1, ABCF1, ZNG1A, EXOC7, NOTCH2NLA, GOSR2, DSN1, PPP1R8, MBTPS2, LCE3D, ANAPC5, VHL, POLR3F, POU5F1, NOL8, POLR1A, RPS10, NOL11,
RPL38, EXOSC5, UBE2J2, EIF1AD, PPA1, NUBP1, SART1, RAB6A, SLC9B1, RAMAC, VPS36, CSTA, EIF5AL1, VCY, CTAGE9, NUP155, TMA16, ORC1, CPSF4, SMC6, PPP1R11, POLR1H, DNAJC11, C12orf75, ATP6V0B,
CENPL, TTF2, PDAP1, SRCAP, SLBP, ATP1A1, ATP5PO, ADSS2, RAB1A, ANXA8L1, BORA, RFK, SUGT1, IMP4, CCAR1, NUP214, LETM1, ISG20L2, XRN2, CCDC59, QRSL1, OTOP1, HTATSF1, MRPL38, SRF,
UTP25, CNOT1, MRGBP, HAUS6, TUBGCP5, TBL1XR1, NACA, SNAPC5, MED9, KRTAP4-8, NUP54, DDX27, RFC1, KLF5, PLPP4, MST1, NPM1, ILF2, CSTF1, MYB, IFITM3, RBM25, PPP1R10, SMARCB1, GTF3A,
ARGLU1, SETD1A, GRB2, RHOQ, ZNG1C, MRPS18C, ABCB7, XPO1, GTF2H4, H3-4, CNTNAP3B, RGPD2, ERVW-1, CCDC144A, TCERG1, GINS3, EIF2S2, CCNYL1, PSMC1, PGAM4, AGAP6, AKIRIN2, HAUS8, SPDYE1, PNN,
AFG2A, ELP4, EIF3L, ANAPC11, CPD, DDX3X, ELP3, SUCLA2, RPAP3, NCAPD3, COX7B, HYOU1, SLC35B1, SKA2, UBAP2L, CEP192, TAF5, MYH9, MOB4, DCTN6, GTF2IRD2B, NCAPH2, MRPL43, DSCR4, POLR3C,
BNIP3, DERL1, NPAT, RBM10, UBE2NL, MICOS10, MKI67, UGP2, MVK, UGT2B15, RPP40, GART, POLE, EWSR1, WDR3, EEF1B2, TGS1, THAP1, SMC5, FAM25A, HNRNPF, NOC4L, PAF1, ATP5MG, GTF3C2,
RPAP2, VPS29, CIAO2B, TOMM20, CHKA, EMC7, NOP14, UBE2K, RTRAF, INTS1, NOP10, NHLRC2, GGTLC2, NUP43, DDX46, CENATAC, NUP205, TUBG2, UBE2D3, SEM1, ADIPOR2, TBCA, ZNF407, SLC39A7, PITPNB,
TERF1, TAF12, SNAPIN, BANP, NOC2L, OIP5, EIF5, WAC, PPP2CA, ARID2, TRIM49, MMS22L, DNAJC8, WBP1, SCYL1, UTP4, SUZ12, SIN3A, CHMP5, MIX23, TUFM, HNRNPC, FAF2, GEMIN6, ACSL4,
CHMP4B, BUB1B, SFTPA1, AADAT, ZNF335, COX20, TMEM183A, EIF3G, IMMT, URM1, KIF4A, CHD8, H2BC8, INO80, CD44, TRPM7, PGGT1B, MRPL57, UQCR11, SRP9, RAD21, CPSF6, ANKRD11, NAE1, POLR1D,
SMG7, LAMB4, ZNF492, CAD, ACTG1, POP4, SNUPN, PPP4R2, DROSHA, PSMD1, TINF2, CCNL1, NCKAP5L, MAPKAPK5, PAK1IP1, MRPL11, RANBP1, ZNF207, GRWD1, VARS2, MRPS34, UPK3BL1, ALG1, AURKA, RTF1,
ZNF830, CTPS1, LSM11, MRPL35, ZBED11, EPC1, RBM39, MRPS35, CIT, DMRTC1, MT1E, ALG10, MRPS22, SKA1, NUP107, PDZD9, OXA1L, UFM1, GEMIN8, VPS52, FSAF1, URB2, NAA35, MPHOSPH10, MRPL37,
COPE, NAA20, MRPL27, TTC4, UBE2A, MRPL47, ATP5MF, STXBP3, NCAPH, SVBP, CNPY2, RBSN, XCL1, LIMS4, HSPA5, SAFB, DR1, DPH3, IPPK, NUP153, SFPQ, PRPF38B, RPRD1B, NOL7, NUP62,
MRPS28, PI4KB, RPP21, MRPL45, RAD17, CTAG1B, MAU2, SGF29, NUDCD3, DNAJB11, GTF2A1, SPRTN, PES1, MARS2, SCARF1, VMA22, AHCY, CELSR2, NOPCHAP1, RPTOR, UBE2V1, TMSB15A, FKBPL, MRPL48, VPS35,
SURF6, RASA4, PLA2G10, CD3D, MED10, RBM19, EXTL2, HNRNPA2B1, MRPL24, RMP64, POLR3E, ENPP3, AQP12B, UQCRQ, KRTAP4-7, GTF2F1, THAP3, COG4, ZBTB11, HMGA1, MRPS18A, KRT86, TIPRL, MAGED4, CFC1,
NGDN, DGCR8, FRA10AC1, SPCS1, KAT5, RABGGTA, DCTN2, ALG13, MRPL54, TCEAL3, LTO1, MRPL53, ALOX5, NBPF4, ANKFY1, UTP6, NFS1, NCAPG2, DOHH, VMA12, AP1B1, MRPS10, NOP2, GTF3C4, RNF168,
ARMCX6, UBA3, DRD5, RPE, EIF3K, KRTAP9-6, RBM12, RPF1, RILP, AZGP1, ATP5F1C, TMEM184C, ATP5PD, FAM91A1, HSPE1-MOB4, IST1, TAS2R10, EIF5B, CHMP3, RHBDF1, CANT1, GATB, SPANXA2, ARPC3, BPTF,
NMI, RBMXL1, METAP1, HSPA8, GGTLC1, NFYC, IARS2, CCZ1B, NIPBL, MYBL2, ACCSL, VPS72, RNF40, CFC1B, UBA6, CDC40, ELP6, SERBP1, THOC6, TOMM40, FJX1, IK, AIRIM, MAP1LC3B, CDCA5,
DDX23, MRPS6, LYZL1, TAF8, MRPL23, AKR1B15, AP2B1, HSP90B1, PABPN1, UBE2C, EDC4, KIF3A, MRPL28, RAC1, HEXIM1
